Set: Cortex RNA M45 Module (Darkorange2) PMID26900923
Species: Homo sapiens
Database: Enrichr library HDSigDB Human 2021
Study: PMID:26900923
Set type: gene signatures collected for Huntington's disease research
Resource: https://www.hdinhd.org/

Genes (93):
PRXL2A, CAT, QDPR, TMEM63A, SCD, SLC1A3, FERMT2, FGFR2, SLC39A12, FADS1, MCAM, TTPA, IL33, PLPP3, LIX1, CHRDL1, SFXN5, TMEM229A, CLDN10, GATM, GRAMD2B, PLS1, LUZP2, GPM6B, RGS20,
MYH6, MYO6, LAP3, FGFRL1, SLC48A1, ASPA, ASRGL1, EMP2, AQP4, SMPDL3A, PKP4, JAM2, PMP22, ADHFE1, EPHX2, RHOG, PHKG1, DDAH1, TPRKB, CLDN11, MFAP3L, SLAIN1, DESI1, CA2, UGT8,
CCP110, PDLIM2, APPL2, TSPAN2, PHLPP1, HAPLN1, KCNJ10, WWTR1, PLA2G7, LITAF, PTN, ABHD3, ERBIN, QKI, SLC4A4, PREX2, PRR18, MOBP, PLP1, CHPT1, GLDC, SLC1A2, EDNRB, MEGF10, EFHD1,
GAB1, ARSG, ELOVL5, MBP, PDE8A, FA2H, LGI4, MAL, GLI3, RAPGEF4, PKD2L1, GJC3, APLN, GJA1, CCDC190, SERPINB1, UNC5B, SLCO1C1
